Organism: Homo sapiens
Source: Enrichr library LINCS L1000 Chem Pert
Set type: genes differentially expressed after treatment with a drug or compound
Resource: https://clue.io/

Up-regulated or higher (9):
- CRY2 (cryptochrome circadian regulator 2)
- ITGB6 (integrin subunit beta 6)
- PLEKHH3 (pleckstrin homology, MyTH4 and FERM domain containing H3)
- CORO1A (coronin 1A)
- ATXN10 (ataxin 10)
- ITGB5 (integrin subunit beta 5)
- HDGFL3 (HDGF like 3)
- LHX1 (LIM homeobox 1)
- MOCS2 (molybdenum cofactor synthesis 2)

Down-regulated or lower (29):
- AKT1 (AKT serine/threonine kinase 1)
- APMAP (adipocyte plasma membrane associated protein)
- ATF4 (activating transcription factor 4)
- BMP3 (bone morphogenetic protein 3)
- C1orf56 (chromosome 1 open reading frame 56)
- CALCRL (calcitonin receptor like receptor)
- CDC14B (cell division cycle 14B)
- CIZ1 (CDKN1A interacting zinc finger protein 1)
- COL6A1 (collagen type VI alpha 1 chain)
- DHDDS (dehydrodolichyl diphosphate synthase subunit)
- EIF3M (eukaryotic translation initiation factor 3 subunit M)
- EPS8 (EGFR pathway substrate 8, signaling adaptor)
- GRM5 (glutamate metabotropic receptor 5)
- HBB (hemoglobin subunit beta)
- ITGB3 (integrin subunit beta 3)
- ITGB3BP (integrin subunit beta 3 binding protein)
- NPBWR2 (neuropeptides B and W receptor 2)
- NR2F6 (nuclear receptor subfamily 2 group F member 6)
- PDE4DIP (phosphodiesterase 4D interacting protein)
- PMP22 (peripheral myelin protein 22)
- PMPCA (peptidase, mitochondrial processing subunit alpha)
- PNLIPRP2 (pancreatic lipase related protein 2 (gene/pseudogene))
- ST3GAL6 (ST3 beta-galactoside alpha-2,3-sialyltransferase 6)
- ZNF783 (zinc finger protein 783)
- ZNF79 (zinc finger protein 79)
- ZNHIT2 (zinc finger HIT-type containing 2)
- ZNHIT6 (zinc finger HIT-type containing 6)
- ZXDB (zinc finger X-linked duplicated B)
- ZXDC (ZXD family zinc finger C)

Set: CPC014 ASC 24H-a3145-10.0
